CPC006 U937 6H-BRD-K92301463-10.0
Homo sapiens, Enrichr library LINCS L1000 Chem Pert

Set type: genes differentially expressed after treatment with a drug or compound
Resource: https://clue.io/

Up-regulated or higher (59):
PNLIPRP2 PHGDH NEMP1 CUL9 CD84 MELK HTR5A NTRK2 RPAP1 ANP32A C11ORF48 EPS8 SMC1A SYNGR3 FAM149B1 ADRA1A INVS ABR ADCYAP1 FAM234B ITGA6 GCAT CTTN CLDN7 BAZ2A
EIF1AX NOC2L DYRK1B DICER1 HSPH1 ERLIN1 TM4SF1 LOX ADK TBC1D1 HSP90B1 CFH CAPRIN1 CEP104 PTK2B HNRNPH2 DTL LOXL1 RNF34 DENR MAGOHB TATDN2 IGHM ZNF586 ALPG
NPBWR2 ETV2 AKAP9 MAN2B1 BABAM2 AURKA CCZ1 PMP22 CDHR1

Down-regulated or lower (58):
ACAA2, ADAMTS8, AP3S2, ARF1, ARFGAP1, ASAP3, AVEN, BAD, BCL7A, CACYBP, CALHM2, CAMK2A, CCNC, CCPG1, CDC14A, CDK10, COBLL1, COL18A1, CR2, CYP3A43, DDX6, DEPDC5, DHRS2, DNAJC15, DPP6,
DPT, DPYSL4, ECEL1, ETF1, FKBP4, HK3, HLA-DRA, HMGCS1, HTR2C, HTR3A, ICAM1, ICAM3, IFT81, MEAK7, MMP1, MMP2, MRPL19, NPTN, NQO2, NRSN2, PIGF, PPP2R3C, PREPL, RFX1, SMNDC1,
TMEM97, TNFRSF4, TNIP1, TRMT13, XBP1, ZNF821, ZNF83, ZNF862
